# BRD-K81814927_-666_HEPG2_6.0_h_10.0_um

Organism: Homo sapiens
Source: Harmonizome dataset LINCS L1000 CMAP Signatures of Differentially Expressed Genes for Small Molecules
Set type: small molecule perturbation
Association: gene-small molecule associations by differential expression of gene following small molecule perturbation
Measurement: gene expression by L1000 assay

Increased expression (108):
1060P11.3 ACKR3 ADAM9 ADD3 AEBP1 AQP1 ARL4C ASPN CADM1 CAV1 CAV2 CD163 CD47 CD93 CDH1 CDH13 CEP15 CFB CFH CHI3L1 CLDN3 CLEC2B CLEC5A COL11A1 COL1A2
COXFA4L2 CYP3A5 DIAPH2 DKK3 DPYD DPYSL3 EGFL6 EGLN3 EID1 EMP1 ESRP1 FABP6 FCN3 FLT1 FOLR1 FSD1 GALNT3 GPM6A GPNMB H2BC5 HAPLN1 HLA-DQA1 HP IGFBP5 ITGA4
ITM2C JCAD KCNJ2 KCNK3 KCNS3 KDR LDB2 LDOC1 LRRC17 LY96 MAGEA12 MAGEA3 MAGEA6 MAGI2 MAOA MEF2C MME MYOF NEBL NPTX2 P3H2 PCK1 PECAM1 PLVAP PRUNE2
RARRES2 RGCC RIDA RUBCNL RUNX1T1 SCGB1D2 SCN3A SCNN1A SERPINA1 SERPINE2 SFTPB SLC14A1 SNX10 SPARC ST14 ST18 STC1 STK38L SULF1 TCF4 TEK THBS2 TMSB15A TP53TG1 TPSAB1
TPSB2 TRD TRDV3 TSPAN12 VCAN VSIG4 VTCN1 XIST

Decreased expression (150):
ABCF3 ACBD3 ADGRG2 ADNP ADO AQP3 ARID4B ARIH1 ARPC5L AURKA BASP1 BRD1 BRD3 BRPF1 BST2 CCNA2 CCNF CDKN1A CDKN2AIP CDR2 CEBPA CEBPB CHERP CRY1 CXCL1
CXCL14 CXCL8 DDIT4 DDX28 DHRS2 DKK1 DNAJB1 DNMT3B DUSP1 DUSP6 DYRK1A ELF1 FAM53C FASTKD5 FNBP4 FOSL1 FOXO3 FSCN1 GABPB1 GAS1 GCNT3 GGNBP2 GOLGA8A GPATCH8 GTPBP4
HEXIM1 HNRNPL HOMER1 HSF2 HSPA8 HSPH1 ID2 IDI1 IER2 IER3 IER5 IFRD2 IGFBP4 IGKV1-5 INPP1 IRS2 JMJD6 KRT10 KRT14 KRT17 MAFF MAP3K4 MAPK6 MARCKS MARCKSL1
MCL1 MYBPC1 MYC NCK1 NET1 NFKBIA NRIP1 NUP62 NUP98 PARP2 PCM1 PLAC8 PLK1 PPIF PRKCA PRPF4 PTGDS PTP4A1 PTX3 RANBP2 RBM15 RCHY1 RHOF RNMT RPP38
S100P SACS SCAF8 SERPINB3 SERPINB5 SF1 SFN SLC22A3 SLC6A14 SMOX SOX4 SPRY2 SRC SRSF11 STIL STOM SUV39H1 SYNJ2 TASOR2 TBC1D4 TBP TCN1 TCP1 TENT5A TGFBR2
TIMM22 TIMM9 TLE1 TM4SF1 TMEM11 TNFRSF10B TOB1 TOB2 TRAF4 TRIM29 TSC22D2 TSKU TSPYL5 TXLNA UAP1 USP1 WDR82 WEE1 WIPF2 WTAP XBP1 YRDC YTHDF2 ZBTB11 ZCCHC2
